Organism: Homo sapiens
Source: Enrichr library LINCS L1000 Chem Pert
Set type: genes differentially expressed after treatment with a drug or compound
Resource: https://clue.io/

Up-regulated or higher (54):
- APOE (apolipoprotein E)
- EPB41L3 (erythrocyte membrane protein band 4.1 like 3)
- FAM234B (family with sequence similarity 234 member B)
- CALY (calcyon neuron specific vesicular protein)
- PHKB (phosphorylase kinase regulatory subunit beta)
- NOSIP (nitric oxide synthase interacting protein)
- CORIN (corin, serine peptidase)
- PTK2B (protein tyrosine kinase 2 beta)
- CDC14A (cell division cycle 14A)
- HNRNPH3 (heterogeneous nuclear ribonucleoprotein H3)
- EDA (ectodysplasin A)
- MTCL1 (microtubule crosslinking factor 1)
- ATAD2 (ATPase family AAA domain containing 2)
- ATXN2L (ataxin 2 like)
- SUB1 (SUB1 regulator of transcription)
- SLC27A3 (solute carrier family 27 member 3)
- NR0B1 (nuclear receptor subfamily 0 group B member 1)
- TANC2 (tetratricopeptide repeat, ankyrin repeat and coiled-coil containing 2)
- CCDC106 (coiled-coil domain containing 106)
- BICD2 (BICD cargo adaptor 2)
- ADH5 (alcohol dehydrogenase 5 (class III), chi polypeptide)
- CEP76 (centrosomal protein 76)
- CASP1 (caspase 1)
- HTRA1 (HtrA serine peptidase 1)
- TALDO1 (transaldolase 1)
- RANBP9 (RAN binding protein 9)
- COPS8 (COP9 signalosome subunit 8)
- GTF2H2B (general transcription factor IIH subunit 2B (pseudogene))
- YIPF1 (Yip1 domain family member 1)
- NRG1 (neuregulin 1)
- FSHB (follicle stimulating hormone subunit beta)
- ALDH18A1 (aldehyde dehydrogenase 18 family member A1)
- ANXA2P2 (annexin A2 pseudogene 2)
- ATF1 (activating transcription factor 1)
- DDX31 (DEAD-box helicase 31)
- KIAA0753 (KIAA0753)
- CD7 (CD7 molecule)
- CAPN10 (calpain 10)
- SMC1A (structural maintenance of chromosomes 1A)
- DPYSL3 (dihydropyrimidinase like 3)
- FBXO24 (F-box protein 24)
- EMC7 (ER membrane protein complex subunit 7)
- FSTL3 (follistatin like 3)
- TP53BP2 (tumor protein p53 binding protein 2)
- POU4F2 (POU class 4 homeobox 2)
- NOS3 (nitric oxide synthase 3)
- ATP2A3 (ATPase sarcoplasmic/endoplasmic reticulum Ca2+ transporting 3)
- GUF1 (GTP binding elongation factor GUF1)
- BCR (BCR activator of RhoGEF and GTPase)
- C2CD5 (C2 calcium dependent domain containing 5)
- BCL10 (BCL10 immune signaling adaptor)
- NUP85 (nucleoporin 85)
- LAMB4 (laminin subunit beta 4)
- AGO2 (argonaute RISC catalytic component 2)

Down-regulated or lower (36):
- ASMT (acetylserotonin O-methyltransferase)
- TADA3 (transcriptional adaptor 3)
- FOXG1 (forkhead box G1)
- BHMT2 (betaine--homocysteine S-methyltransferase 2)
- ASIC2 (acid sensing ion channel subunit 2)
- MAPKAPK2 (MAPK activated protein kinase 2)
- DCTN3 (dynactin subunit 3)
- KCNJ12 (potassium inwardly rectifying channel subfamily J member 12)
- LINC00652 (long independently transcribed non-coding RNA 652)
- ASGR1 (asialoglycoprotein receptor 1)
- HROB (homologous recombination factor with OB-fold)
- CDK10 (cyclin dependent kinase 10)
- CASP10 (caspase 10)
- HADHA (hydroxyacyl-CoA dehydrogenase trifunctional multienzyme complex subunit alpha)
- CLIC1 (CLIC family member 1)
- CNIH1 (cornichon family member 1)
- TUBB6 (tubulin beta 6 class V)
- ZNF586 (zinc finger protein 586)
- MELK (maternal embryonic leucine zipper kinase)
- BTBD7 (BTB domain containing 7)
- DPYD (dihydropyrimidine dehydrogenase)
- AKR1C1 (aldo-keto reductase family 1 member C1)
- DCTN5 (dynactin subunit 5)
- EIF4G1 (eukaryotic translation initiation factor 4 gamma 1)
- RPN1 (ribophorin I)
- ECEL1 (endothelin converting enzyme like 1)
- DHRS9 (dehydrogenase/reductase 9)
- FKBP14 (FKBP prolyl isomerase 14)
- RFX5 (regulatory factor X5)
- PPIL2 (peptidylprolyl isomerase like 2)
- OXCT1 (3-oxoacid CoA-transferase 1)
- STAT5B (signal transducer and activator of transcription 5B)
- CENPC (centromere protein C)
- RAB11FIP2 (RAB11 family interacting protein 2)
- ZNF287 (zinc finger protein 287)
- C11orf58 (chromosome 11 open reading frame 58)

Gene set: CPC006 PC3 6H-BRD-K26664453-10.0
